Gene set: CPC006 EFO27 6H-inhibitor bec hydrochloride-80.0
Species: Homo sapiens
Database: Enrichr library LINCS L1000 Chem Pert
Set type: genes differentially expressed after treatment with a drug or compound
Resource: https://clue.io/

Up-regulated or higher (59):
- VAV3 (vav guanine nucleotide exchange factor 3)
- CTAGE11P (CTAGE family member 11, pseudogene)
- ACOX1 (acyl-CoA oxidase 1)
- FAM149B1 (family with sequence similarity 149 member B1)
- RC3H2 (ring finger and CCCH-type domains 2)
- TOR1A (torsin family 1 member A)
- HLF (HLF transcription factor, PAR bZIP family member)
- CPNE6 (copine 6)
- BCL6 (BCL6 transcription repressor)
- C1orf35 (chromosome 1 open reading frame 35)
- RALGDS (ral guanine nucleotide dissociation stimulator)
- EVC (EvC ciliary complex subunit 1)
- FOSL1 (FOS like 1, AP-1 transcription factor subunit)
- COPS8 (COP9 signalosome subunit 8)
- HNRNPUL2 (heterogeneous nuclear ribonucleoprotein U like 2)
- AGPAT2 (1-acylglycerol-3-phosphate O-acyltransferase 2)
- TBC1D31 (TBC1 domain family member 31)
- BID (BH3 interacting domain death agonist)
- PAX8 (paired box 8)
- NOX5 (NADPH oxidase 5)
- APBA1 (amyloid beta precursor protein binding family A member 1)
- ADRB2 (adrenoceptor beta 2)
- DMWD (DM1 locus, WD repeat containing)
- SLC14A2 (solute carrier family 14 member 2)
- PCDH1 (protocadherin 1)
- CEP57 (centrosomal protein 57)
- NPR1 (natriuretic peptide receptor 1)
- APOE (apolipoprotein E)
- DPT (dermatopontin)
- ASB6 (ankyrin repeat and SOCS box containing 6)
- ILRUN (inflammation and lipid regulator with UBA-like and NBR1-like domains)
- CYP51A1 (cytochrome P450 family 51 subfamily A member 1)
- NEU2 (neuraminidase 2)
- FUS (FUS DNA/RNA binding protein)
- PTPN1 (protein tyrosine phosphatase non-receptor type 1)
- SQOR (sulfide quinone oxidoreductase)
- CEP85 (centrosomal protein 85)
- BMP10 (bone morphogenetic protein 10)
- CLDN15 (claudin 15)
- CALU (calumenin)
- ZNF83 (zinc finger protein 83)
- TSPOAP1 (TSPO associated protein 1)
- CDK10 (cyclin dependent kinase 10)
- STAMBP (STAM binding protein)
- IL13RA1 (interleukin 13 receptor subunit alpha 1)
- AAGAB (alpha and gamma adaptin binding protein)
- ATXN2L (ataxin 2 like)
- ECEL1 (endothelin converting enzyme like 1)
- DR1 (down-regulator of transcription 1)
- CYBB (cytochrome b-245 beta chain)
- NCK1 (NCK adaptor protein 1)
- HLTF (helicase like transcription factor)
- EPOR (erythropoietin receptor)
- SLC35F2 (solute carrier family 35 member F2)
- GDI2 (GDP dissociation inhibitor 2)
- ARIH1 (ariadne RBR E3 ubiquitin protein ligase 1)
- CAPN9 (calpain 9)
- POU5F1P4 (POU class 5 homeobox 1 pseudogene 4)
- CPN2 (carboxypeptidase N subunit 2)

Down-regulated or lower (89):
AAK1 AASS ABCA2 ABCA5 ABCA6 ADRA1A AGO2 AKR7A3 AMPH APEH AQP1 ARFGEF1 ATN1 ATP6V0C ATRX BCLAF1 BICD2 BNC2 CCKAR CD44 CEP290 CLOCK CNOT7 CXCL2 DBP
DDB2 DNTTIP2 DPF2 ECHDC2 ECPAS EHD4 EIF4B EPS8 ETF1 FBXO5 GLUD2 GPR65 HADHA HEY1 HSPH1 ID4 IGHM IL16 INO80B IQCH ITSN1 JADE2 JPT2 KAZN KIAA0319L
KIF15 KIF22 LDLRAP1 LHCGR MAPK13 MELK MICALL1 MSH6 MYCBP2 NPAS2 NPBWR2 NR4A2 NSUN7 NTRK2 OSBPL7 PAH PKLR PLXDC1 PLXNA1 PMP22 PMPCA PPID PPP2R5D PRPF18 PTMA
PTPN13 RFPL2 RRP1B SEC63 SOX11 ST3GAL6 STX1A TGM1 TMEM267 TPI1 TRPM3 WNT7A XK ZNF10
